Gene set: MW-SHH-98
Species: Homo sapiens
Database: Enrichr library LINCS L1000 Chem Pert Consensus Sigs
Set type: genes differentially expressed after treatment with a drug or compound
Resource: https://maayanlab.cloud/sigcom-lincs/#/Download

Up-regulated or higher (242):
SFRP1, SERPINB2, TSPAN8, CD99, SLC2A10, PLIN3, CXCL1, KRCC1, AREG, PLK2, NETO2, ADD2, NID2, TXNDC9, XYLT1, OPN3, RGS2, SRP72, PSMD3, POLG2, CALR, UBE2N, NOTCH2NLA, SCN3A, S100A9,
GOLGA8H, UCHL1, CDH6, PTDSS1, HIRA, DEPTOR, ENPEP, MSL1, LRRC17, TMEM176A, SQLE, ROBO1, PTPRD, SPRR1A, THY1, GALNT6, FAR2, PI3, TIMM13, HMGB3, THBS2, KIAA0930, PEG10, RCBTB2, TUBB2B,
CLCA2, LCP1, NDN, VAT1, NUSAP1, CSTA, BEX4, TUBB3, ACAT1, EIF5, SPRR2B, FLT3, ARHGDIB, MICB, BAX, RHOBTB1, CHEK1, CXCL12, UBE4A, CHPT1, BID, IDI1, SPRR1B, GPAA1, RALB,
CORO1A, MGAT2, AFF1, ADGRG2, USP1, BBOX1, YWHAH, TUBB4B, CXCL8, KRT6A, NTS, HMG20B, PRTN3, NAV3, HCLS1, MAPK1, MUC4, PRKD3, ACSM3, TRHDE, TARBP1, UBE2A, TFAP2C, TUBB, DOCK2,
CLTB, CLCA4, TPCN1, AGA, HMGN3, GATM, LPIN1, BASP1, GLIPR1, ARHGAP15, CRYBG1, TARP, LXN, PRSS3, VIM, BAG2, CREB1, CD53, CD37, MRPL40, LMO3, NUDT11, S100A8, IARS2, CCNG1,
CAB39, PDCD4, COCH, PPP2R3C, TMPRSS11E, SC5D, LGALS1, TUBB2A, FABP5, KAT6B, TUBB6, KHDRBS3, RARRES1, ITGAE, PPP1CC, CDC20, KRT15, RUNX3, CAPRIN1, ALDH1A3, PRPF4, PPDPF, XPO7, KLK13, DLD,
CD81, TMEM158, SEMA4C, NCKAP1L, BSG, SPTSSA, DHCR7, PLIN2, AKR1B10, CDC45, TFF1, ALB, EXOSC4, PAN2, UAP1, ACAT2, MCOLN1, LAMP5, KIT, CADPS2, AURKA, KRT6B, MAN1A1, RAD23B, MEX3D,
S100A7, ZNF93, TUBA1A, NT5DC2, CCNF, SLC1A1, IKBKE, PRKCB, ATP8B4, ACOT7, GALNT7, TCP1, NAMPT, KCNJ15, SERPINB3, KIF20A, RBP1, ANPEP, LDB2, NPY, ANXA1, HSP90AA1, SLC15A2, TMEM176B, BPHL,
CAPNS1, BAZ1A, ZNF43, PLAC8, LMNB1, BCAP29, DLST, FABP7, PLAU, RHCG, RSRP1, ATP13A3, SLC2A5, OAT, SH3GL3, AOC1, DUOX2, ERLIN2, MSMO1, PSIP1, AHSG, HSD17B6, HADH, ADD3, SERPINB4,
GAL, PSMD2, IKZF1, PRKAR2B, METAP1, DHRS2, CSF3R, HMGCS1, LMNB2, ZMIZ1, PLXNC1, MARCKSL1, WT1, GATAD2A, PIEZO1, GOLGA8A, FGF13

Down-regulated or lower (247):
SLC22A3, BBX, SPINK1, CARTPT, P2RY14, DDX42, GPC3, ATG3, CTDSPL, SEZ6L2, FMOD, BIN1, ADIPOQ, MMP10, FAM50A, CSK, DMD, MID1, NFKBIB, PLA2G4A, COL11A1, KIF5B, STC2, NOSIP, MX1,
ITPRID2, IFI27, TNS3, CLU, FOXO3, HBB, HMOX1, RGS3, NR3C1, NDNF, SNAI2, CCND2, KLF5, MX2, CTSL, NFE2L1, TAL1, TRIM13, ARAP2, MAGED2, BTG2, IFI6, MLPH, TNFRSF12A, TGM2,
GRB14, AVL9, ADIRF, TMEM268, LAMB2, LAMP3, LTBP3, LIMCH1, MET, LGR5, GPRC5A, CFB, SIK1, RBM34, VEGFA, EGR1, P4HTM, LEPR, EGR3, ST6GALNAC5, AKR1C1, MECOM, PTGS2, ASPN, SCGB2A1,
HERC6, PAPSS2, IFI44, AGTR1, CISH, MFHAS1, MMP12, SEMA6A, KDM5A, TBC1D8, ADH1B, LYPLA1, TNNT1, CDKN1A, SAT1, SETBP1, CARD10, HTRA1, IRF7, ABHD2, EPHB2, JMJD6, GIMAP4, GDF15, TSC22D3,
TYMP, IL20RA, OAS3, LEF1, ENPP2, PECR, NDUFS8, DEPP1, FILIP1L, RGCC, MFAP3L, TNFSF10, LAMA5, KCND3, CYP4B1, GNAI1, ABCG1, DACH1, SDC4, AKR1C2, IL6, FOXO1, LRRN3, IFIT1, CD9,
HEXB, ACTC1, MAST4, CEP57, DHRS3, PTPRN2, TTC39A, HPSE, SCGB1A1, NFAT5, IL6R, IFI44L, CXCL2, IFIT3, S100P, FOLR1, KCTD12, ALAS1, SLC38A1, OAS2, PTCH1, ATF3, VDR, PIR, TNNC1,
MUC16, SOX9, SERPING1, JAG1, SCD5, HERC5, C4BPA, NUP58, EIF2AK2, NKX3-1, SORBS2, LSM5, SERINC5, AMIGO2, ASNS, UPK3B, CRIM1, PID1, CHI3L1, AKR1C3, RSAD2, TCIM, ZNF423, FZD5, FAM114A1,
INSM1, AOC3, VWF, LPL, NFATC3, HTATIP2, RPA3, METTL5, ISG15, DHDDS, DRAM1, RNASE1, STX3, USP47, BGN, FABP4, PLEKHB1, F3, GMPR, SQSTM1, KLHDC10, OPHN1, OASL, FOSB, EFNB2,
NIT1, SFTPB, ESF1, AKAP8L, CXADR, ELN, IGF2BP3, ZNF12, BMP6, TSPAN1, RPS6KA2, FOXD1, PLAAT3, AQP3, BMP2, PLPP3, ELF3, KCNJ2, DPT, TPST2, DDX21, DLX2, OAS1, NEBL, ATP5IF1,
LTB, SFTPD, NRN1, SYBU, MRPS16, TOB1, PALMD, BST2, NEFH, SLC7A11, STAT3, MMP2, NUPR1, DNAJB6, HOMER1, PFKFB3, SCPEP1, ENAH, CD36, BTG1, HLA-DMB, LTBP2
